# BE-16-UV45_0.01uM

Organism: Homo sapiens
Source: Harmonizome dataset NIBR DRUG-seq U2OS MoA Box Gene Expression Profiles
Set type: drug perturbation
Association: gene-drug perturbation associations by differential expression of gene following drug perturbation
Measurement: gene expression by RNA-seq

Dose=0.01uM (Novartis)

Increased expression (7):
RPS16, FKBP1A, MYL6, MYL2, MRPL52, ZNF484, ZNF90

Decreased expression (9):
- KCNJ3 (potassium inwardly rectifying channel subfamily J member 3)
- PGAM5 (PGAM family member 5, mitochondrial serine/threonine protein phosphatase)
- SIN3A (SIN3 transcription regulator family member A)
- NDUFA8 (NADH:ubiquinone oxidoreductase subunit A8)
- PPY (pancreatic polypeptide)
- PLCXD1 (phosphatidylinositol specific phospholipase C X domain containing 1)
- NCKIPSD (NCK interacting protein with SH3 domain)
- SKA1 (spindle and kinetochore associated complex subunit 1)
- COPG1 (coat protein complex I subunit gamma 1)
